Palmatine (chloride)_SNU-1
Homo sapiens, Harmonizome dataset Tahoe Therapeutics Tahoe 100M Perturbation Atlas

Palmatine (chloride) perturbation in SNU-1 cell line (Tahoe Therapeutics)

Set type: drug perturbation
Association: gene-drug perturbation associations by differential expression of gene following drug perturbation
Measurement: gene expression by RNA-seq

Increased expression (100):
PDE4B, PDE4D, VCL, FOXP1, RBMS3, GLI3, NFAT5, EGFR, IMMP2L, NBEA, TJP1, B3GALT1, SOX6, HDAC9, PDGFC, ZEB1, GLI2, TTC28, EFNA5, NPAS2, LPP, GSE1, DPYD, HNRNPA2B1, RAD51B,
MYO5C, NAV2, INPP4B, TRERF1, MICAL2, PRG2, TCF7L2, SMC4, TSC22D1, GCNT1, PTPRG, ROCK2, MACROD2, LOXL3, SEPTIN9, MBNL1, SAMD4A, CAMKMT, BICD1, EXOC4, NFIA, STAT1, CPED1, AHCYL2, AGAP1,
ENOX1, NQO1, CUX1, TGFBR3, ALDH3A2, TACC2, BMP10, VPS13B, DLG1, MLIP, SPATS2L, NFE2L2, KANK1, ANKRD36, SMYD3, RAB27B, ANXA3, PRELID2, SDK1, RERE, SMAD6, RRM2, ZNF438, ANKRD17, XKR6,
FHIT, PRKDC, HEG1, RFC3, CACNB4, TBC1D5, SPTBN1, PTPRN2, PIWIL1, ASAP1, BMP2K, FAM91A1, ASPM, HERC2, TMEM65, PDE7B, EIF2AK2, SPIDR, CRPPA, MAP3K14, DST, MYCBP2, SFPQ, CENPE, GALNT5

Decreased expression (100):
- GAPDH (glyceraldehyde-3-phosphate dehydrogenase)
- PTMA (prothymosin alpha)
- RPS6 (ribosomal protein S6)
- RPL35A (ribosomal protein L35a)
- TPT1 (tumor protein, translationally-controlled 1)
- HSPA5 (heat shock protein family A (Hsp70) member 5)
- RPS19 (ribosomal protein S19)
- ERO1A (endoplasmic reticulum oxidoreductase 1 alpha)
- RPS8 (ribosomal protein S8)
- SCD (stearoyl-CoA desaturase)
- S100A6 (S100 calcium binding protein A6)
- ACTG1 (actin gamma 1)
- RPL34 (ribosomal protein L34)
- TMSB4X (thymosin beta 4 X-linked)
- HSP90B1 (heat shock protein 90 beta family member 1)
- RPL23 (ribosomal protein L23)
- RPS23 (ribosomal protein S23)
- EIF1 (eukaryotic translation initiation factor 1)
- RPLP2 (ribosomal protein lateral stalk subunit P2)
- RPLP1 (ribosomal protein lateral stalk subunit P1)
- EEF2 (eukaryotic translation elongation factor 2)
- RPL32 (ribosomal protein L32)
- RPL11 (ribosomal protein L11)
- RPS25 (ribosomal protein S25)
- RPL19 (ribosomal protein L19)
- RPS13 (ribosomal protein S13)
- PABPC1 (poly(A) binding protein cytoplasmic 1)
- RPL31 (ribosomal protein L31)
- ITGB1 (integrin subunit beta 1)
- RPL12 (ribosomal protein L12)
- PFN1 (profilin 1)
- LDHA (lactate dehydrogenase A)
- TMSB10 (thymosin beta 10)
- ENO2 (enolase 2)
- RPL8 (ribosomal protein L8)
- RPL26 (ribosomal protein L26)
- RPS3 (ribosomal protein S3)
- RPL7A (ribosomal protein L7a)
- RPL37A (ribosomal protein L37a)
- RPL36 (ribosomal protein L36)
- RPS11 (ribosomal protein S11)
- ARL4C (ARF like GTPase 4C)
- LOC112694756 (uncharaterized LOC112694756)
- RPS21 (ribosomal protein S21)
- HSPA9 (heat shock protein family A (Hsp70) member 9)
- FTL (ferritin light chain)
- RPL13A (ribosomal protein L13a)
- RPS27A (ribosomal protein S27a)
- GARS1 (glycyl-tRNA synthetase 1)
- TXNIP (thioredoxin interacting protein)
- GOLGA4 (golgin A4)
- PKM (pyruvate kinase M1/2)
- B2M (beta-2-microglobulin)
- RPS12 (ribosomal protein S12)
- NPM1 (nucleophosmin 1)
- RPL9 (ribosomal protein L9)
- ZNF292 (zinc finger protein 292)
- RPL17-C18orf32 (RPL17-C18orf32 readthrough)
- RACK1 (receptor for activated C kinase 1)
- MINDY2 (MINDY lysine 48 deubiquitinase 2)
- RPL5 (ribosomal protein L5)
- S100A9 (S100 calcium binding protein A9)
- EZR (ezrin)
- RBPJ (recombination signal binding protein for immunoglobulin kappa J region)
- RPL28 (ribosomal protein L28)
- MT2A (metallothionein 2A)
- RPLP0 (ribosomal protein lateral stalk subunit P0)
- RPS4X (ribosomal protein S4 X-linked)
- RTN4 (reticulon 4)
- S100A10 (S100 calcium binding protein A10)
- RPL27A (ribosomal protein L27a)
- PNISR (PNN interacting serine and arginine rich protein)
- RPS29 (ribosomal protein S29)
- ZFAND3 (zinc finger AN1-type containing 3)
- HSP90AA1 (heat shock protein 90 alpha family class A member 1)
- RPL10A (ribosomal protein L10a)
- ATF4 (activating transcription factor 4)
- RPS16 (ribosomal protein S16)
- RHOA (ras homolog family member A)
- CITED2 (Cbp/p300 interacting transactivator with ED-rich tail 2)
- BNIP3 (BCL2 interacting protein 3)
- RPS14 (ribosomal protein S14)
- RPS17 (ribosomal protein S17)
- RPL37 (ribosomal protein L37)
- RPS24 (ribosomal protein S24)
- KDM3A (lysine demethylase 3A)
- NAP1L1 (nucleosome assembly protein 1 like 1)
- SMNDC1 (survival motor neuron domain containing 1)
- NAMPT (nicotinamide phosphoribosyltransferase)
- GNAS (GNAS complex locus)
- PPP2R2A (protein phosphatase 2 regulatory subunit Balpha)
- RPS27 (ribosomal protein S27)
- RPL18 (ribosomal protein L18)
- RPS15 (ribosomal protein S15)
- CD55 (CD55 molecule (Cromer blood group))
- PGK1 (phosphoglycerate kinase 1)
- HSP90AB1 (heat shock protein 90 alpha family class B member 1)
- MYL12B (myosin light chain 12B)
- RPL7 (ribosomal protein L7)
- CCND1 (cyclin D1)
